Organism: Homo sapiens
Source: Enrichr library RNAseq Automatic GEO Signatures Human
Set type: genes differentially expressed between conditions of a GEO RNA-seq study

Up-regulated or higher (250):
YWHAH, USB1, B4GALT3, ATPSCKMT, TXN, DPP3, RHEB, KLHL27, AP3M1, MPDU1, CCDC93, PRKCB, SURF4, DNAJC3, CLCN7, ANXA1, SOD1, CEBPG, BST2, SDC4, FBXO48, SORBS1, FICD, GALE, CCT5,
TRPM7, SEC23B, YPEL5, STK11IP, SLC7A5, ADIPOR1, PPP1R11, H2BC4, RELB, TAGAP, KLHL12, COPZ1, ATF4, UBC, STIP1, TEX14, H2AC6, DUSP8, HSPB1, MSN, DNAJB9, H3C10, XPOT, KEAP1, CACYBP,
H3C6, PELI2, NIPA2, HTN1, RBM23, MGAT4B, ALG8, BAX, TFE3, WASHC3, H4C5, TMX2, OR7E38P, SLC5A3, CDC6, CA2, DNAJA1, CHP1, TIGAR, CCT6A, DDIT3, RHOA, TMED9, ZFP69B, H4C9,
ATP1B3, TCP1, PPP2CB, ARFIP2, PRDX1, CANX, RHOB, NFE2L1, CXXC1, SEC24D, ABCA9, ZC3HAV1, HYOU1, EIF2S2, NAIF1, TARS1, ORMDL2, PPIL4, HSP90AA1, VPS28, H4C15, EIF1AD, SYVN1, MUM1, RELT,
DERL2, AHSA1, ABCB6, SDF2L1, DNAJA4, TMEM167B, C11orf71, SEC11C, SARS1, H2AC11, GMPPB, CCNYL1, RPS27L, EZR, HSPA1B, NACC1, PSMD13, TUBA1A, SPCS2, PEF1, SBDS, LCN10, TUBA1C, DDN, BBC3,
USP39, FKBP4, TMEM258, H3C8, UPF3B, PAPOLA, SLC7A1, SEC13, HAUS2, GOSR2, SELENOS, AAGAB, GCLM, WDR53, CCDC47, MCM9, LBR, H2AC18, HSP90AA4P, CHORDC1, SLC25A30, UBB, MORF4L2, CYCS, GPANK1,
DNAJB6, PNKP, KLF6, RHBDD1, SQSTM1, ADM, ARF4, ADH7, HSPA5, MANF, JUN, PSMD10, NEMP1, PLPP5, RAN, HERPUD1, TXNRD1, RHBDD2, RP11-345P4.6, TAF9, BCAP31, HCFC1, EIF5B, STT3A, ATP6V1E2,
ACTR1A, VPS50, YARS1, GABARAPL1, SLC35B1, ATP2C1, DNAJB1, HTATIP2, CLPB, SERPINE1, PTGES3, PRUNE1, LINC02898, ADRM1, R3HCC1L, CD59, HMOX1, GADD45G, SMG1, KRT10-AS1, NFKBIB, EMC3, ZNF580, PCDHA4, PSMA1,
HSPA8, CLPTM1, TBXAS1, C1orf54, FTH1, TNFRSF10D, PSME3, SPHK2, PMAIP1, ECPAS, AARS1, MTHFD2, ABHD3, PAXIP1, ZC3HC1, SLC39A7, HM13, IPPK, SEL1L3, PSMD4, ALG5, ZNF140, C1orf216, NDUFAF1, SDCBP,
HSPH1, MRPS6, C22orf46P, SEC61A1, HSP90AB1, HSPA1A, GNL3L, PATL1, SLC8B1, CAB39L, LYRM1, BANP, FTL, GCLC, JUND, UBE2D3, DNAJB4, RMI1, DNAJB11, SOD1P3, SNAI1, ILRUN, TMBIM1, HBEGF, ACOT7

Down-regulated or lower (250):
LRRN3, AFAP1L2, PSD4, POLG2, ZMYM3, CDH23, SNX30, RPS6KA4, GTF2I, TSPAN17, VAV1, OAS1, PSMB8, JARID2, MVP, RARA, PSMB9, TIMP2, SIGIRR, MRPL41, SYNE3, MAP3K5, UBASH3A, AK5, TMEM94,
LTB4R2, IL21R, CEBPE, ALOX12B, CISH, S100A4, UNC13D, PCSK7, GSAP, PLCB2, LUC7L3, ZBP1, SMPD1, SSBP4, CIB1, SNTB1, MICAL2, L3HYPDH, GPR155, IFITM1, B4GAT1, DDHD2, SIT1, MEST, AGFG2,
PTK2B, MYO19, TMC6, OLFM2, RGS14, ITGB2, HLA-DMB, SAMD9L, AKR7A2, PARP12, CAMK2G, LRRC45, PRR12, TRAF5, RNF144A, SV2A, BCOR, GLCE, IFIT1, PPP1R3F, SMIM10L2A, SSBP3, MAPK13, SLC2A4RG, AC096949.1,
NLGN2, GPX1, IFFO1, AMPD2, PIK3C2B, STIMATE-MUSTN1, MAP2K6, KCNAB2, SMPD3, HLA-F, CORO1B, FAM111A, SASH3, MYO18A, SLA2, NMRAL1, AQP3, NAV2, HS3ST3B1, LRP1, NOSIP, GORASP1, HLA-C, HMGN3, CCDC57,
SIPA1L3, HLTF, MAN2B1, HNRNPA1, MPRIP, ABCA2, DLG3, FITM2, HNRNPDL, PXYLP1, SLC27A3, TRIM7, TNK2, RARG, CLIC5, DENND1C, LPAR2, GPD1L, IL10RA, MFSD8, PLCG1, MT1X, ACP5, GM2A, POMT1,
ST3GAL5, TMEM71, MIDEAS, BATF, ACAP1, CTDSP1, TSEN54, CAPN2, ARL10, LPCAT4, HIP1, SPNS3, MLKL, DOCK2, TRERF1, BTLA, MFSD12, PTPN22, SLC14A1, KHK, NEDD9, ZBTB46, NUAK2, AGA, TMEM229B,
MPP1, GLS2, ADISSP, BTN3A3, HLA-B, MINDY1, PAFAH1B3, GNG7, EHD3, OBSCN, PPM1N, CEP250, MAGEF1, CCDC88C, GDF11, VSIR, GNG2, JAML, RAC2, IFFO2, TUBB4A, LCK, EXD2, VSIG1, ECE1,
DPP4, PDLIM2, NUDT16, PATZ1, H1-10, ARHGAP4, SLC25A23, IGFLR1, PSD, ARHGEF4, MAST3, TNFSF8, ABCC5, HSH2D, EEIG2, HLA-E, CABIN1, STMN3, XAF1, GYPC, HMOX2, ADA2, ABHD14A, SALL2, ADAM8,
TNRC6C, LTBP3, EHMT2, HLA-DPB1, LBH, CD79B, GAMT, ETHE1, FAM78A, SLC25A12, LY9, SPIN3, HLA-A, PRMT7, ITGAL, NTHL1, NDUFB10, PDE7A, INPP4A, CIDEB, CD7, MACROD1, RAB3D, DMWD, CD27,
TBC1D10A, BTN3A1, GRAMD1A, XYLT1, SYNGR1, TFAP4, TRIM25, NMT2, NREP, SUSD4, TAP1, DBP, WNT10A, ARHGEF6, TMC8, GLCCI1, CRIP1, LAIR1, DTX4, AGAP3, ADORA2A, LDHA, TTC13, TEF, AZIN2

Gene list: Activity-Guided Map Electrophile-Cysteine Interactions GSE137756 1
Study: GSE137756
